Set: Pooled Crispr Screens Intestinal GSE145185 1
Species: Homo sapiens
Database: Enrichr library RNAseq Automatic GEO Signatures Human
Study: GSE145185
Set type: genes differentially expressed between conditions of a GEO RNA-seq study

Up-regulated or higher (250):
IL1R1, SERPINA3, SCCPDH, AGBL2, SMO, DSEL, MICALL1, PHYHIPL, AC012314.6, STK11IP, PLA2G4C, RNF19A, GOLM1, PTCHD4, ZNF83, TMEM151A, GNA14, CXCL1, SLC47A1, TGFB2, CEMIP2, PSTPIP2, AC012314.5, NIPAL2, AC006509.7,
ZNF260, DOC2B, MIMS2, DRAM1, LTB, CABP1, CNTNAP3, PPBP, DISP2, VWCE, UPK3B, ZNF512B, TNFRSF10B, PROM1, ADRA2C, ERO1B, OSBPL3, MXRA5, APOBEC3C, PRKCG, FOXC1, CYFIP2, ALDH5A1, PCMTD2, SUSD2,
RRM2B, TFAP2C, VSIG10L, AUTS2, SHC2, PTP4A1, UPK2, ANKRD20A5P, RFLNB, C2CD4C, RP11-761N21.2, MFAP3L, LRRC32, AKT1S1, GATA3, ZNF558, PHLDB3, AC012314.4, NFKB2, HECTD2, SLC43A2, IFNGR1, COLGALT2, MAPK11, OR2I1,
CEP85L, CXCL8, ISCU, NFKBIE, RPE65, ZNF433, RP1-34B20.21, PCDHGA10, PRR36, MCRIP1, HHAT, SBK1, RAB6D, WIF1, WNT10A, CILP2, MDM2, BCL2L2-PABPN1, SLC17A5, APBB1IP, RUFY3, PRICKLE1, CASD1, SYNGR1, OLFM2,
RUNX3, ARMCX4, AL513122.2, DACT2, GNPAT, HCN2, PIAS3, SLC44A5, PON3, MIA, PAQR7, ADAMTS7, PSG4, NALF1, ZNF253, CUL7, PLPPR3, ICAM1, CERS4, BTG2, SBNO2, DUSP19, IER5L, GMIP, CTSF,
FAM169A, ZSCAN18, ENPP5, AEN, GPLD1, DPYSL4, ZNF329, SUMF1, NACC2, SLC1A3, SSPN, MYLK, AC012314.3, CAP2, ZBTB46, LRP3, ZMYND11, EXOC8, NRCAM, SESN1, BCAS3, LACC1, DNAAF9, STAP2, MXRA5Y,
TNFRSF10C, H2BC4, ZMAT3, PARD6G, MATN2, SPATA18, STOX2, MFSD1, STEAP2, CCDC85A, LPAR2, RNF130, GRHL1, TTC7B, LIFR, HLA-DOA, ACTA2, PTDSS2, MCC, DTX3, CYP27A1, GPR87, ZNF529, ANKRD6, MAN2B1,
AC012314.1, SLC52A1, ARMCX3, F5, SEMA4C, RNF125, RBM24, CRYM, SERPINA4, NTN4, SLC66A3, LPAR6, AC012314.2, FAM110B, ASCC3, APLP1, PLBD1, GALNT11, ITGA10, SLC6A14, RAB15, TIGAR, CACNG4, OLFM4, KLHL5,
EPDR1, HS2ST1, NOTCH3, IL20RA, MUM1, EDEM2, PLPP1, ZNF559, SAMD11, PON2, CEACAM5, TSPAN33, GSAP, GTF2I, PCDHGC3, NOX1, BAX, PTPRS, DTX2, DNAI3, DDB2, MAP3K6, FBLN1, CEACAM7, FDXR,
ITGAM, PLA2G4A, FOXE1, BCL7A, BICC1, FLVCR2, ZNF418, STEAP1, TDRD5, SMAD6, TMSB4XP4, NUDT19, RELB, HSPB8, FBXO22, ZNF658, TAPBP, RHOV, ICAM5, C7, OTX1, DMTN, TP53INP1, SLC16A2, MAN2B2

Down-regulated or lower (250):
C8orf74, RPS6KA2, IFITM1, RPS8, TXN, C13orf42, ATP5MF, GALNT5, ZNF438, EEF1A1P4, CYP1B1, IFIT5, FSCN1, NNT, RPL32, EPB41L3, DOCK11, APIP, RPL37, RPL41P2, RPL38, EIF4EBP1, SYN1, NAP1L1P1, MPC1,
KCNJ3, CTSS, CDX1, C11orf68, KRT8P49, SHF, APOL3, COX4I1, SHMT2, COX7B, RPL17, NBEAL1, EIF5AL1, ATP5MJ, SOD3, AQP3, MOCOS, ESAM, TENM3, SOX7, IFITM3, PTPN13, CLDND1, RPL31, TMEM200B,
UGT1A8, PARP12, SLC25A5, CCN5, ADAM15, LRAT, PTENP1, DLST, PPP1R14BP3, CARD16, NDUFB9, SPTSSB, OAF, TMSB4X, CDYL2, PTPRM, PRNP, MYBPHL, EIF3FP3, ANKRD13A, PLAAT1, RPS14, PSME1, TTC19, EIF2S3B,
SLC22A15, ERAP2, COX7C, TRIM36, WARS1, NDUFB3, CAVIN3, MUC4, GBE1, RPS3AP47, UBE2L6, TMEM106C, DALRD3, JSRP1, RPSA2, FGD2, ERH, CPT1C, PSMB9, RORC, S100A4, ARMCX2, SNCA, RPL39, RP4-809F18.1,
TSPAN5, FFAR4, TKT, RP1L1, CCRL2, ST3GAL6, COX6A1, PADI1, CPOX, RAC2, SLCO4C1, GPR15, P2RY1, CPT1A, RPL9, TPD52L1, SYNE3, BEX3, IFI27L1, ISX, SERP2, SSTR1, ECHDC3, LDHAP4, NPC1L1,
HINT2, ATP5MG, SLC7A4, RPL23A, RPS3AP34, RP11-641D5.1, IFI44, NRSN2, AFG3L2, EEF1A1P5, UQCRC1, SMARCA4, PSMB8, PRSS21, SUCLG1, NMNAT2, ARG2, TMEM200A, NFIC, BTN3A2, TMEM154, ATP5MK, ATPAF1, AASS, AKR1B1,
SMDT1, ADORA2B, DDX60, RPLP0P6, RPL15, RARG, CCL26, FH, NDUFA9, CKMT1B, KRT13, SYT11, CARD11, HERC3, TBXAS1, RPS27P29, TAGLN2P1, PDE10A, ADAM23, L3MBTL4, TALDO1, TNS2, UBA52, GSTM1, COX5A,
MOCS1, RPS11, AIFM2, LDLRAP1, FREM1, GHITM, PLA2G2F, PALM2AKAP2, PRDX2, LPL, SNRPD2, RPLP0, RPS3, KLK13, TIMP4, PCTP, FBXL16, RPL36A, COL4A4, MPZ, KLK1, MBD2, PCP4L1, DIRC3, MICB,
AMT, RPS27, ALDH1A2, IFIT1, WASF1, EIF3K, POLM, AC069513.1, ACACB, ATP5PO, EEF1A1P13, SLC7A2, POU2F3, LONRF3, GPX8, ATP5F1C, NDUFA1, OAS2, IFITM2, SLC7A7, BST2, CSRNP3, NAGS, VSNL1, IFIT3,
COX6B1, RPS5, ADAMTS15, RP11-1035H13.3, ABCB4, AACS, RPL13P12, CRIP1, NRGN, LPAR1, NDUFA6, RPL36AL, OXCT1, STC1, HDGFP1, RHOBTB2, IFI16, RPL41, PLA2G3, DGKG, MRPL48, CYB5R2, SAMD5, UQCRH, RPL37A
